vincristine_NCI-H661
Homo sapiens, Harmonizome dataset Tahoe Therapeutics Tahoe 100M Perturbation Atlas

vincristine perturbation in NCI-H661 cell line (Tahoe Therapeutics)

Set type: drug perturbation
Association: gene-drug perturbation associations by differential expression of gene following drug perturbation
Measurement: gene expression by RNA-seq

Increased expression (100):
IMMP2L, VIM, DST, SAMD4A, UACA, EEF2, SEMA3C, COL5A2, TENM3, RPS16, ENO1, RPS12, HSP90AB1, RPL23, LDHA, RPL3, ITGAV, TRIO, APP, UBC, HDAC9, CDH6, TMSB10, SLIT2, CTNNA2,
HSP90AA1, RPL37, HSPD1, RPS4X, ENAH, ANKRD33B, FOXP2, RPL5, PABPC1, TSC22D2, EXT1, RBM20, RPS8, NCAM2, COL3A1, ACTG1, APLP2, RPS19, SQSTM1, SRRM2, RAI1, PEG10, CABLES1, FNDC3B, RPS3,
SYT1, EEF1G, BMPR2, PPP1R12A, GALNTL6, SLC38A2, RPLP1, UPP1, SMG1, DDAH1, RPL11, RPS27A, SET, PRKDC, HNRNPA1, PCLO, HCN1, PPP3CA, ZSWIM6, PGK1, RAPGEF2, RPL7, HSPA9, DNAJC5, EPB41L3,
LYST, RPS17, GJA1, PDIA3, RPL30, COL11A1, HMCN1, EIF3A, BAZ1B, PCDH9, FAT1, NPM1, PCBP2, RPL27, FBXO17, ATXN1, SLK, CDH19, LOC112694756, WSB1, UTRN, HSPB1, LAMC1, RPL37A, ANK2

Decreased expression (100):
CTNNA3, HSPA5, CDH10, SOX5, ROBO1, ZNF385D, KDM3A, NAMPT, SPAG9, ERBB4, CRISPLD1, BHLHE40, FIGN, RTN4, TUBB, ARID2, BBX, NPEPPS, ARL6IP1, LCORL, ACACA, CAPZA1, TUBA1B, KHDRBS1, EMP1,
SGO2, TRPS1, SHROOM3, ARHGAP15, B4GALT5, H1-0, G2E3, CBX3, ZC3HAV1, SLC5A3, HMGN3, NRG1, FRYL, CEP170, KIAA1958, MARCHF6, PRR11, BRDT, SEC31A, ZBTB35, SCLT1, TCEA1, PIK3C2A, VPS13A, PPM1D,
RNF145, EIF3H, PNISR, PSMA6, FAM13A, ZFPM2, DNAJC1, PTMA, CDC50A, TAX1BP1, MED13, ODR4, HIF1A, SEC63, FAM222B, CLASP2, IARS1, PRRC1, EZH2, SALL4, FBXO11, ARF4, NRXN1, PSPC1, EPC1,
STRN3, EIF2A, ATF7IP, ABI2, USPL1, AK1, PIAS1, HELZ, NFIA, WDR45B, NUCB2, BRAF, BABAM2, DCBLD2, NXN, MMAB, HM13, STT3B, SEMA6A, DOCK7, PDK3, RBM26, FBXO34, KAT6A, FOXC1
